Organism: Homo sapiens
Source: Enrichr library TF-LOF Expression from GEO
Set type: genes differentially expressed after knockdown, knockout, mutation or overexpression of the named gene
Resource: http://www.ncbi.nlm.nih.gov/geo/

Up-regulated or higher (900):
1564620_AT, 1565862_A_AT, 1568883_AT, 207371_AT, 217314_AT, 217363_X_AT, 217499_X_AT, 220436_AT, 220572_AT, 228021_AT, 229395_AT, 234507_AT, 235629_AT, 235759_AT, 235889_AT, 236322_AT, 237073_AT, 240843_AT, 240853_AT, 242238_AT, 242827_X_AT, 243390_AT, 244505_AT, AA001150, AA206363,
AA677428, AA825510, AA826931, AA972452, AAK1, AARS1, AB007966, ABCC1, ABCC4, ABCF2, ABLIM3, ACER1, ACOT11, ACP1, ACTA2-AS1, ACTN1, ACTR3, ADAM12, ADAM23, ADAM9, ADAMTS1, ADAMTS20, ADAMTS9, ADI1, ADRB1,
ADRB2, AEN, AF090910, AF130086, AF131844, AF334792, AGO3, AHI1-DT, AI088104, AI093492, AI342132, AI343519, AI355441, AI633559, AI685845, AI698076, AI740774, AI760295, AI810826, AI827993, AI829568, AI933051, AI955765, AI989541, AIMP1,
AJ011595, AJ011602, AK001582, AK023121, AK024517, AK024602, AK024914, AK025597, AK025893, AK026340, AK026387, AK026401, AK026561, AK026738, AK095952, AK098147, AKR1C1, AKR1D1, AL049244, AL049301, AL137425, AL832896, AL833173, ALCAM, ALG14,
ALKBH2, ALKBH3, ALKBH6, ALPG, ANAPC10, ANGPTL4, ANKRD20A11P, ANKRD9, AOPEP, AP1S3, AP2S1, APCDD1, APEH, API5, APOBEC3F, AQP4-AS1, ARHGEF1, ARHGEF12, ARHGEF2, ARL1, ARL3, ARLN, ARPC5, ARTN, ASNS,
ASXL1, ATF4, ATP11B, ATP13A3, ATP1A2, ATP1B2, ATP2B2, ATP5MC1, ATP5MJ, ATP6V1D, ATP6V1E1, AU145680, AV700339, AV710143, AV736963, AVL9, AW002500, AW138143, AW190406, AW207634, AW297879, AW301002, AW340457, AW444934, AW449270,
AW592991, AW630250, AW976631, AXL, B3GALT6, B3GNT2, B4GALT6, BACE1, BAG2, BASP1, BC013077, BC015976, BC034527, BC037802, BC042903, BC043445, BCAT2, BCL2L11, BCL2L13, BDNF, BE327079, BE501087, BE502902, BE669486, BE672541,
BE905157, BECN1, BF125564, BF223066, BF509371, BF510935, BF590253, BG704430, BG928538, BLOC1S4, BM980244, BNIP1, BPNT1, BPNT2, BRD3OS, BRIX1, BSG, BTBD8, BTLA, BTRC, BU626388, BU687162, C1GALT1, C1orf122, C1QBP,
C2CD2, C6orf120, CA310606, CAB39L, CACNA2D1, CACNG8, CALD1, CALU, CAMK2D, CAMSAP2, CAP1, CAPNS2, CAPZB, CASTOR1, CBLB, CBLN2, CCDC167, CCND1, CCR10, CD274, CD44, CD47, CDC23, CDC42SE1, CDH11,
CDH2, CDH26, CDHR1, CDK7, CDKN1A, CDV3, CEACAM1, CEBPG, CELF2, CELF4, CENPN, CENPV, CETN2, CFL2, CGA, CHML, CHP1, CIAO1, CISH, CITED2, CLDN1, CLEC11A, CLIC4, CLIP1, CLNS1A,
CLTB, CMTM6, CNOT9, COA8, COL25A1, COL3A1, COL5A2, COL8A1, COL9A3, COPS7A, COPS8, COPZ1, COQ10B, COTL1, COX16, CRIPT, CTPS1, CX3CL1, CYB5A, CYCS, CYP2C9, CYSTM1, DANCR, DARS1, DAW1,
DBI, DCAF13, DCBLD2, DCTN6, DCXR, DDX18, DDX21, DDX49, DDX52, DENND1A, DERL2, DESI1, DHCR24, DHX30, DHX9, DIAPH3, DIO2, DIRAS3, DLEU1, DLG1, DLG5, DLL1, DNAJC30, DNM1L, DPH3,
DPH6, DPP6, DPY19L1, DPY19L4, DPYSL3, DR1, DRC1, DRG2, DSCC1, DST, DUSP1, DYNLRB1, ECI2, ECM1, EDEM1, EDIL3, EDRF1, EEA1, EFHD2, EGFR, EHD1, EIF3I, EIF4B, EIF6, ELL2,
ELOA, ELOVL6, EMC3, EMC4, EML2, ENDOD1, ENO1, ENPP6, ENSA, ENTPD6, EOLA2, EPB41L4A, EPHA3, EPHA4, EPHA7, EPPK1, ERCC8, ERG28, ERI2, ERLEC1, ERO1A, ERRFI1, ETFA, ETNK1, EXOC3,
EXOSC3, FADS2, FAM161A, FAM199X, FAM24B, FAM27E3, FAM8A1, FARSB, FAS, FBN1, FBXO36, FDX1, FERMT2, FERRY3, FKBP4, FLNA, FLNC, FN1, FOXK2, FOXRED2, FTH1, FUNDC2, FYB2, G6PD, GABBR2,
GALE, GARS1, GATM-AS1, GGCX, GJA1, GLIPR1, GLS, GMFB, GNB4, GNB5, GNG12, GNG5, GOLGA2, GOLGA4, GORASP2, GOSR2, GPAA1, GPRC5A, GPRC6A, GRIN1, GRPR, GSG1, GSK3B, GSS, GSTK1,
GTF2F2, GTF2H5, GTF3C2, GUCA1C, GULP1, H2AJ, HAS2, HBE1, HBEGF, HCLS1, HDLBP, HEMK1, HEMK2, HERC4, HK1, HLA-DRB6, HMOX1, HNRNPD, HOMER1, HOXA10, HP1BP3, HPCA, HPF1, HRCT1, HSD17B10,
HSPA14, HSPA4, HYPK, ID2, IDH3A, IDI2-AS1, IDS, IER3IP1, IFNAR1, IL18RAP, IL1RAPL1, IL6ST, IL9R, IMP4, IMPA1, IMPDH2, IRF6, IRS2, ISG20L2, ITGA5, ITGAE, ITGB8, ITM2C, ITSN1, KATNAL2,
KBTBD4, KCNA1, KCNAB1, KCNJ5, KCNK9, KCTD10, KCTD18, KCTD20, KIR3DL3, KITLG, KLC1, KLHL12, KRT10-AS1, KYNU, L3HYPDH, LAMTOR3, LARP4B, LASP1, LDLR, LGALS8, LGR5, LIG4, LIMA1, LINC00667, LOC100127940,
LOC100129917, LOC100240734, LOC100287024, LOC100287572, LOC100288675, LOC100288893, LOC100499489, LOC100505794, LOC100506233, LOC100506365, LOC100507246, LOC100507507, LOC283861, LOC284630, LOC284801, LOC285972, LOC286068, LOC375295, LOC401052, LOC440434, LOC728613, LPAR1, LRRC8A, LRRN4, LSM4,
LTV1, LYPD1, LYPD4, LYRM7, M6PR, MAGEF1, MANBAL, MANEA, MAOA, MAP2K3, MAP3K13, MAP3K5, MAPK6, MAPRE1, MARCHF6, MBP, MCFD2, MCTP2, MEA1, MED6, MEST, MFN1, MFSD1, MGARP, MGST1,
MICA, MIEF1, MIER3, MINPP1, MIR22HG, MIR4453HG, MLF1, MLX, MPC1, MPO, MPPED2, MPV17, MPZL2, MRPL12, MRPL19, MRPL33, MRPL36, MRS2, MSANTD4, MSRB3, MTCL1, MTHFSD, MTMR11, MTMR2, MYADM,
MYB, MYH11, MYL12A, MYL9, MYO15A, MYOF, N54506, NAA15, NAA50, NADK, NADSYN1, NAGA, NAGK, NAPB, NAPG, NCAPH2, NCEH1, NDFIP2, NDRG4, NDUFAF3, NDUFAF5, NECTIN2, NEDD4L, NEGR1, NEK6,
NEU3, NFATC3, NFE2L2, NKIRAS1, NOC3L, NOL7, NOP16, NOP2, NPM3, NQO1, NR2F2-AS1, NRG1, NRG4, NRXN3, NTMT1, NUDT21, NUP98, OBSL1, OCIAD1, ODAD3, OGFOD1, OGN, OSMR, OSTM1, P3H2,
PALLD, PAPOLB, PAPSS2, PCDH17, PCDH7, PCDH9, PCYOX1L, PCYT1A, PDCD6, PDGFC, PDLIM5, PDLIM7, PEG3-AS1, PEX2, PEX3, PFDN5, PGPEP1, PI4KA, PICALM, PIGF, PITPNA, PLA2G4A, PLAU, PLCL1, PLEKHA2,
PLGRKT, PLP2, PLPP6, PLXNA1, PMM1, POFUT3, POLR1F, POLR2I, POLR2K, POLR3A, POLR3B, POLR3H, POMGNT2, POP4, PPARD, PPIF, PPIL3, PPP1CC, PPP3CC, PRAMEF2, PREPL, PREX1, PRKAG2, PRMT3, PRRC2C,
PSD3, PSMA1, PSMA3, PSMB1, PSMB3, PSMC3IP, PSMD11, PSMD6, PTGDS, PTGER4, PTGS1, PTP4A2, PTPRJ, PURB, PUSL1, PVR, R48991, R49146, RAB27A, RAB30, RAB31, RAB40B, RABGEF1, RAC2, RAE1,
RAPH1, RARS1, RBMS1, RECK, RELL1, RELL2, RGMB, RGS4, RHEB, RIC8A, RNASEH1, RNF130, RNF148, RNF167, RNF217, ROBO3, RP9P, RPL3L, RPP25L, RPS21, RPS9, RRAS2, RTCA, RTL8C, S100A11,
S1PR3, SACS-AS1, SAR1A, SAR1B, SARS1, SBDSP1, SCARNA2, SCO2, SEC24D, SEMA3C, SEMA3D, SERTAD2, SETMAR, SFT2D1, SFXN4, SGK1, SH3GLB1, SHANK1, SHB, SHMT2, SHPRH, SIDT2, SIK2, SIRAL2, SLC16A7,
SLC17A8, SLC1A1, SLC23A2, SLC25A21-AS1, SLC25A33, SLC25A37, SLC30A5, SLC35D2, SLC35F5, SLC35F6, SLC36A1, SLC39A6, SLC6A6, SLC7A11, SLC9A9, SLFN5, SLIT1, SLIT2, SMCR5, SMIM19, SMPDL3B, SNHG32, SNHG5, SNRNP27, SNU13,
SNX21, SOCS3, SOX2, SPAG6, SPANXB1, SPATS2L, SPHK1, SPIDR, SPP1, SPRING1, SPTLC1, SQLE, SQSTM1, SRA1, SRPRB, SRSF3, SSBP3, SSTR5, STAM2, STAMBPL1, STC2, STEAP3, STK26, STK39, STOM,
STOML1, STRN, STUB1, STX11, STXBP4, SUCLG1, SWI5, SYNCRIP, SYNJ2, SYNJ2BP, SYT11, SYT13, SYTL4, T91980, TAF10, TAGLN, TBC1D2, TBCD, TCAIM, TEAD4, TEKT3, TERB2, TEX13A, TEX261, TFRC,
TGDS, TGFB2, TGM2, THOC2, THSD7A, THUMPD3, TIAM2, TIGAR, TIGD3, TIGD5, TIMM17A, TIMM44, TKT, TLE1, TMBIM4, TMEFF2, TMEM128, TMEM158, TMEM164, TMEM167A, TMEM183BP, TMEM203, TMEM230, TMEM41B, TMTC1,
TNFRSF10D, TNFRSF1A, TNIK, TOGARAM2, TOMM5, TOP1P2, TPD52L1, TPI1, TPM1, TPM2, TPM4, TPPP2, TPSB2, TRAF3, TRAK2, TRBC1, TRIM16L, TRIM27, TRIP6, TRMT1, TRPC4, TRPC7, TRPM1, TRUB1, TSLIG3A,
TSPAN8, TSR3, TTLL10, TUBB3, TUFT1, TUSC2, TUSC3, TVP23B, TXNL4A, TYW3, UAP1, UBAP2L, UBASH3B, UBE2N, UBE3B, UBE3C, UBQLN1, UBR4, ULBP2, USB1, USP53, VIT, VPS29, WARS2, WDR1,
WDR12, WDR41, WDR77, WFDC6, WNT5A, WRAP73, XKR6, XPNPEP1, XYLT1, Y16185, YBX3, YIPF5, YRDC, YWHAQ, ZBTB40, ZDHHC2, ZFAND6, ZMAT3, ZMYND11, ZNF445, ZNF503, ZNF660, ZNG1A, ZSCAN18, ZYX

Down-regulated or lower (1038):
WHAMM, NUFIP2, PARP4, ARAP3, ATP2B3, HHIP, CLN3, EPB41L3, PTK6, PANK1, CIBAR1, UBE2J1, AKAP7, CTSB, CACUL1, CERS6, SLC26A9, LOC100505801, PGBD1, LOC285074, TMEM65, KLF11, LDLRAP1, SHANK3, EFNA5,
TOPBP1, SYNRG, AK024528, BQ002274, VPS8, PCMT1, GRB10, SMAD1, GARIN4, UNC13B, LOC283665, KLRG1, ANKRD10, BE858194, CTNNBIP1, AA609250, AK025173, ZMYM2, MACROH2A1, RALB, ANGPT2, PGS1, ARL10, BIRC5, AK022078,
BCAP29, RAD17, CTBP2, WDR27, KNL1, NKX2-1, REPIN1, C1orf216, ARHGAP26, LOC285812, KMT2C, CDC6, DUSP3, FABP5, NDUFB10, C3orf85, TNPO1, LAMC1, RAB40AL, EWSAT1, GAS2L3, LPCAT2, GAS6, YY1, ST3GAL6,
AR, OPN3, SEL1L, CHKA, JKAMP, CCNC, SPATA24, TGOLN2, CTPS2, RBM17, Z27446, MAT2B, CTCF, SHISAL2A, CYP4A22, PGD, BC033316, KRT82, KLK5, BC028598, VANGL1, MIR503HG, CACNB2, ZNFX1, IPO11,
SESN1, IFI27, GARRE1, COX8C, LOC100506162, SP110, MAP3K3, PGK1, TMEM109, MUC20, ZFP36L1, PRKD3, ANKMY2, SAMD9L, TMED8, JPT1, CLN6, SHCBP1, AW193603, HS6ST2, HMOX2, NCKAP5L, TLE4, SEC23A, HACD3,
TBC1D9B, C5orf24, LOC100506480, ABCG2, PAK2, MUC4, ZNF518A, ITGAL, PGF, TSC22D4, HOXD1, SERPINE2, DTX3L, BMP4, FIGNL1, PPFIA3, RCAN3, DNAJC10, AMIGO2, TLE2, AW376955, MLEC, SRSF1, SEL1L3, RNF144B,
ZBTB33, GAS5, POLR2M, MGC12916, PPP2R5E, BST2, LOC100507117, ZC3H14, MTF2, PSME3IP1, GRAMD4, AU147917, RAPGEF2, PLEKHA3, TNKS2, AW572379, ADRB3, PTPN14, DNAAF4, ARL6, ROBO4, SP100, TP53TG1, SAMHD1, TTK,
GHRH, SLC5A3, ATG3, LDLRAD3, LOC100507773, HSBP1, CFP, HSCB, SUB1, TMCC3, ZNF627, HECTD1, RNF144A, PHLDB2, AI829721, CSF2RA, ZC4H2, TRIQK, RNF5, PGM3, NGLY1, THEMIS2, IGFBP4, CASP1, THNSL1,
SERPINB1, FZD5, PPP2R3A, PPP2R1B, AI076941, PGM5, MLLT10, UCHL1, VPS72, AI744451, FGD5, TM4SF18, AI650372, PLEKHA5, RCN3, RNF34, IREB2, HOXB6, UBE2G1, GRAPL, CAT, NUP188, NXPH3, KIAA1671, SERP1,
WNK4, SPDYA, FAM124B, ALDH7A1, MTM1, BF511636, PARP12, SNX9, RPRD1A, PPP1R3B, SDC2, TAF9, DROSHA, LOC283403, MTMR4, CENPK, PASK, USP32P2, PPP2R2A, ZHX3, AI346849, IGSF6, ARGLU1, NASP, C1orf50,
USP13, RBM15, HSPA1A, INHBA, FAM124A, ANGPTL2, WASHC3, NETO2, BF433815, TSPYL5, CCNYL1, NBPF10, ATP2A2, GALC, MID2, ASCC2, ITPRID2, GPR180, LOC100507254, LDAH, GCSHP5, CCM2L, IDH2, PTPRE, PNMA2,
AF233648, ENY2, SMARCE1, AW238287, RAPGEF3, TASOR, ZNF691, STAT1, LOC730102, SH2D1A, GABPB1, NOL3, PNRC2, NMT2, LOC100129550, GFOD1, NPSR1-AS1, RHOQ, TMEM35A, CLMN, GALNT1, TGIF2, HOXB7, MGAT4A, BC030753,
OAS2, PHF10, IPO7, CCNF, FKBP15, MAGI1, IL3RA, GPR156, TCF3, MAGED2, ERVW-1, PELO, PAM, DHX8, AA523939, CPA3, AB051438, INHBB, PPIE, PBRM1, PPP1R9A, PPP1R27, 230640_AT, CTNNB1, MAP3K2,
DENND1B, SRPK2, CREBRF, CRBN, CDCA7L, OMD, RMI2, ADAM10, GRIN2D, AI356003, BM144812, CIB3, SKAP2, PTEN, LGMN, ETHE1, SLC7A7, MIR1244-2, CDAN1, RASIP1, SNX1, FNDC1, VAMP5, YPEL5, MSH6,
DIPK1A, CHRFAM7A, KANK3, SLC16A5, LRRC75A, INPP5J, H2AC16, DIS3, HES2, C20orf181, B3GALNT1, PTGES3, PHLDA1, SRARP, MFAP2, LAMP2, CUBN, RCC2, CTDSPL, MACROD1, LGALS9, AW973078, IFIT1, SRSF6, LRCH1,
ZNF33B, THOC1, IVNS1ABP, TLK2, AK000394, PRAMEF12, AW052186, U61087, HLA-DOB, ANP32A, IFI44, MMS19, EEIG1, VAPB, CCDC25, USP32, RANBP17, GPAM, TRAM1L1, PMEPA1, RAPGEF1, SMU1, THAP11, 242188_AT, HLA-G,
PARP14, RCBTB1, EXOC6, ZNF423, ARHGAP18, ODAM, NBAS, MYO5A, IRF9, CARD16, TMEM107, ABHD2, NDFIP1, SLU7, AW590925, LOC100505976, SCAF11, GLOD4, MED28, HOMER3, AP5M1, ABRACL, AI377221, FRK, AA703154,
RBM22, MED7, WNK3, MERTK, AURKB, DHX57, ANO2, CCDC14, SELENON, FUT9, EEF2K, EIF2AK1, STX10, HIP1R, SKIL, VAMP4, ELK3, ABL2, SLC27A2, HMGB1, SIAE, NSFL1C, ZCCHC2, ZNF667, SIRT3,
DHFR, GRN, LOC653602, DPCD, PPP4R1, RNF13, TMCO5A, IFI6, S100A13, W68845, PSEN1, DDX20, ICE2, AL119189, DEF6, MAPRE2, GIMAP8, FAM171A2, SPIN1, PABIR2, ATP6V1H, CABLES1, STON2, KANSL1L, SCP2,
HYAL2, ADGRF5, AI243098, LOC541471, FGF17, CCPG1, IQCJ-SCHIP1, BTBD6, PANX1, CUL5, AI920953, C1orf54, NR2C1, LOC100507054, CNOT8, ZNF302, CRISPLD1, CD36, ABLIM1, AI223854, ATPAF2, SMYD2, PLCG2, OIP5, RFC5,
CDC50A, MSL3, SMIM13, SNED1, TGFBR1, ZNF326, PAN3, RPP14, HES1, AGAP2-AS1, BG106093, ANTXR2, SRGAP2C, PPM1A, DCAF6, BU621663, SNX29, HLX, LAPTM4B, TFDP2, TMCC1, ENOSF1, GPX3, ADAMTS18, CRYBG1,
ATF6, FBXL5, DDAH2, RC3H2, KIAA1549L, SPSB1, PSD2, PCDHGA1, W91876, UNC93B1, MTR, ASGR1, CEP57, IQGAP1, AL117627, LPAR6, LAP3, RHNO1, FOCAD, CDC42EP5, LY96, GDPD5, AA768884, ANKRD28, ARMCX1,
LOC100510626, CD6, OSBPL10, SGCB, PUS7, SOX7, LZTFL1, EPHX4, 244788_AT, N66045, FILIP1, FRMD6, LOC643733, YLPM1, TBC1D1, AK024940, AP2A2, LHX6, CFDP1, ZNF827, UNC119B, ARHGAP31, COLEC11, SERPINB9, MAGED4,
C1orf174, L3MBTL1, CDC37L1, TGFB1, CCNA2, PDCD4, AF090948, GALNT15, AL512745, CHMP5, AI985407, VN1R1, CEP41, SSBP2, U2SURP, CDC42BPA, AA973551, BC040888, SMURF2, ASXL3, MROCKI, ELP5, USP31, SLC4A7, GIT2,
MIMS2, MCAM, BTBD1, IFI44L, MICAL2, AA406227, ZNF638, ABI2, CYP3A4, HSDL2, RBMS2, ZBTB44, SCRN1, KLHL8, LRATD2, NME7, ZNF252P, LOC100509694, LOC100506907, FAM107B, IFI16, AW272333, ATP2C2, ARL2, VASH1,
BF844863, SERPINB6, BPGM, TRAF5, GRAMD2A, NTN4, USP9Y, NRAS, EPHA2, SRSF11, HLA-C, SAMD9, FEZ2, GPRIN1, GIMAP1, MARCKS, CLDN8, EMSY, SATB1, PARP9, FAM178B, NRARP, PLXNA2, N79601, H41167,
AL832624, CEP68, SYT1, PRICKLE2, BHLHE40, AFF1, MAP2, DAB2, TCF4, AW372457, ZNF512, H6PD, FKBP7, NREP, RBBP4, USP14, BF115851, TUT4, GKAP1, MTFP1, LOC100287911, C6orf52, BCORP1, KMT2A, UBE2L3,
SAP18, CDC25C, KLHL6, NPSA, DIAPH2, DIP2B, BE465173, ASB9, GRAP, JRKL, RBPJ, EZH2, CTTNBP2NL, UBA6, ZNF613, MAPK1IP1L, MIGA1, GTF3C4, YPEL1, NID1, KHDC4, SLFN12, CAPG, NOX5, SUCLG2,
SLC6A1, RBPMS, CRIP2, LIMCH1, TOR1AIP2, SORBS2, HOXD9, FGF7P3, CPXM1, RHOBTB1, LMAN2, PLCG1, BORCS7, LAMB1, PRKDC, KIAA1143, ARIH2, AMMECR1, AGBL3, ARRB1, TMPO, DYSF, SP1, AI684396, PCYOX1,
TSSK3, NEIL3, SPTLC2, TIE1, CBX1, TMSB15B, CHN1, MAP4K4, RGS3, DACH1, PAWR, CYRIA, LINC00607, SUN1, HAPLN3, NFIB, EHBP1, LOC284757, FUT4, ERAP2, LINC00865, ZNF33A, PECAM1, RNF126P1, NEDD9,
MT1H, AK025332, AKR1A1, PAFAH1B1, EPHB2, MTURN, AL359560, GOLPH3L, FUT6, FAM13A, LEPROTL1, HECW2, C14394, TSPAN6, ARHGEF6, BC022423, GPR137C, NUTF2, NISCH, RASGEF1A, SLC7A14, BC041865, ADARB1, NUDT5, EIF2B2,
BRAP, PRKD1, PPP1R16B, MYL4, SIRAL1, ZNF496, DEPDC1, CLK4, RBFOX2, MVB12A, CCDC50, 1555846_A_AT, BAZ1B, SOX18, EPG5, AU144503, XPO4, HAPLN1, PCAT19, HLA-B, ESAM, AA648502, AL049277, AI250910, PLCD1,
LHX5, MACF1, LXN, GYPE, UTRN, 242300_AT, ANP32B, EIF2AK2, ZBTB8A, KCNC3, CLEC1A, CENPS, FHL1, ZYG11B, FZD4, ARHGEF28, RPL37, GINS2, ANAPC15, NAP1L1, LRRC59, CSGALNACT1, AK026820, BACE2, SNRPE,
CDK4, IFIT2, DIPK2B, RECQL, AI079944, PTPRB, PIGX, BCL6B, BC038203, SPG21, DHX15, PRPF6, PIP4K2A, FAM111A, AV650645, CTCFL, H2AC6, DYNC1LI1, WASF3, FAM89A, RNF14, HS2ST1, BNIP2, SLC18B1, ERMP1,
FBXO3, TM6SF1, EIF3A, ZNF24, SEC63, SIRT1, TMEM80, KAT14, VWA5A, PTCH2, GHDC, DDB2, UBE2R2, TUG1, CYYR1, TGIF1, CASP8AP2, C1QTNF5, AV700930, PRLR, LRRC8C, 238836_AT, NTAN1, SLC26A4-AS1, SWAP70,
MTSS1, STK11, TP63, ERCC4, ELP2, FIP1L1, BC035862, GOLM1, CCDC70, MMP28, PMP22, IGIP, GPC3, JADE3, FAM117B, AF052160, FABP4, DOCK4, PKNOX1, ZC3H7A, LYVE1, HMGB3, GLIDR, TEK, LAPTM4A,
MT1X, TAF6L, ZNF618, SMAD2, JAM3, FAM168B, TRIM24, ADGRG1, ARL5A, BRWD1, CREBZF, CFLAR, YPEL2, TFEC, FYN, TRIAP1, RAB33B, GNAI1, ASTN1, SLC12A3, CSNK2A2, AU157716, EXOC5, YTHDF2, HNRNPDL,
SLCO1A2, AI479277, PYHIN1, AHNAK2, PAFAH1B3, DLGAP1-AS2, KCNC4, COMMD2, PRKAR2B, CCL15-CCL14, KIF9, RHOJ, BPTF, CLEC2D, IFT88, PRORP, DNAJC4, CBR4, TBCK, MRGBP, PPM1F, SAAL1, EDC3, AK023773, KCTD2,
EPHB1, NEK9, H3-3B, EHD4, AI498395, AI341227, HMGN5, AGO2, CSNK1A1, SAP30L, PXDN, AL512751, AI129941, MCM7, ERG, S1PR4, ZDHHC13, GPR157, NAALADL1, GPAT3, DENND11, GBP6, SPIN4, SLC43A3, HPS4,
ZBED4, DUSP6, GATAD2A, CNOT6, SLC35A1, GPC5, MS4A6A, SET, H1-0, REC114, ZBTB18, GIPC2, KLHL42, SEPHS1, ENTPD1, DCP2, CHCHD4, TCF19, RSBN1, SEPTIN4, YIPF3, SOX4, CRACD, KDSR, IGL,
TK1, CDC45, AK024995, IWS1, LMNA, ABCA1, AHNAK, AK021574, CYB561A3, OIP5-AS1, 220833_AT, GXYLT1, BCL10, APLN, DOCK9, SCN3B, ENTPD4, SEC14L1, KLHL22, ZNF577, FAR2, 216553_X_AT, MKKS, KLHL24, SH2D3C,
SPACDR, TTL, NCBP3, BG403361, KHNYN, AA778565, ZNF148, WSB1, INO80C, HLA-F, COBLL1, NDUFC2, BG165613

Gene list: erg 19359602 huvec lof human gpl570 gds3557
Study: GDS3557
